Gene list: SA-424534
Species: Homo sapiens
Database: Enrichr library LINCS L1000 Chem Pert Consensus Sigs
Set type: genes differentially expressed after treatment with a drug or compound
Resource: https://maayanlab.cloud/sigcom-lincs/#/Download

Up-regulated or higher (245):
TBX3, PTP4A3, GALNT3, CCZ1B, MUC5B, GMPR, AGT, CRYL1, S100A9, CLC, SCGB2A1, TOR1AIP1, BBOX1, RSRP1, MXI1, NME4, ASXL2, NFKB2, MFHAS1, QPCT, KLK11, PLD3, TSPAN12, YPEL5, TRAF5,
FZD5, TFF3, KLK8, DCK, AQP3, FST, RLN1, AKAP17A, TMEM45A, ZBTB20, PPP1R15A, RPL10, AZGP1, ADAM28, FRAT2, SCGB1D2, REV1, TSPAN1, ATXN10, KLF11, KRT14, S100A8, CD52, IER5, RGCC,
BCAM, ARPP19, ATXN7, GADD45A, HIC2, SH3TC1, ZNF652, PI3, RORA, PRUNE2, CPE, CHL1, MSMO1, TLE5, CBS, HLF, KRT15, CD320, NDFIP1, MUC16, SPRR2B, S100A7, TATDN2, RNF19B, MEIS1,
TYRP1, FOLR1, LY6E, PAN2, SLC44A4, SMS, NR4A2, NEK3, PAGE4, HBB, MUC4, GREB1, ABCC4, KLK5, KLF1, CD99, NUP210, CRKL, EPS8L1, ODC1, BTG2, TPSAB1, SPINT1, ANXA4, EXPH5,
LSM5, AMMECR1, PFKP, CENPU, SERPINB2, EMX2, EPN2, SPON2, RPS4Y1, KLK10, FAM13A, ZBED1, CREM, DSG1, CMTM6, MT1M, MARCKSL1, SERPINF1, HEBP2, KDM5D, COG2, SPON1, MANSC1, GDF15, KRT1,
RAP2C, FLG, PARVB, TPSB2, LPAR3, MSLN, KIT, CALML3, DLK1, SPRR1A, ERAP1, TMPRSS4, PEBP1, MID1IP1, ALB, RBP1, JCHAIN, CSTA, RANBP1, APOA2, USP9Y, ABLIM1, TGFBI, CD9, IL11RA,
DDX3Y, ZNF395, MME, P4HB, TRIM29, RTP4, CDKN1B, RBM38, CHODL, TBL1X, CCNC, AKAP7, CD36, HGD, MSMB, PRDX2, CCDC59, IFNAR1, RPIA, KAT2B, HOPX, SH3BGRL, KLK7, TMX4, SELENBP1,
SERPINB4, PIK3CA, AKR7A2, ASNS, TNFAIP8, HMGB2, SLC25A6, FBXO21, CHN1, NKX3-1, HSPA8, MAP7, HOXB2, ERP29, CCNG1, BACH2, AHSG, SORT1, SIK1, DSC1, PLA2G15, SPRR1B, CDC25B, TMEM87A, KLK3,
ATF3, FASN, SERPINB3, GREM1, ZNF248, EPHX2, QPRT, GALNT11, KLK2, SLC38A1, IL1RN, TARBP1, RAI2, ZMAT3, CAMK1, DENND1B, PDZK1IP1, KRT6A, AFP, AMT, ATP6V0E2, CGA, LBH, MMP10, SELENOP,
CHFR, KLK6, NUPR1, PRAME, RIPK4, ZC3H12A, ADI1, PRG2, HBD, KRT23, YBX3, EIF1AY, ACSL1, MICAL3, LRIG1, CD81, LY6D, PTN, TRIB2, CDKN2A

Down-regulated or lower (245):
HACD1, SCG2, PADI2, GGT5, CELF3, CAV1, CD93, EDNRB, PRF1, MT2A, A2M, INSR, CCP110, LHFPL6, ADIRF, SKAP2, ALCAM, RPA3, ASPN, VWF, PCDH17, ARL6IP5, FCGR3B, EMP2, COL11A1,
OLFM1, SFTPB, EFHD1, PDGFRB, AIM2, CYP26B1, INHBB, GPRC5B, FNDC3B, OLFML2B, RGS4, AQP4, PSD3, CHST1, SLC7A7, CTSC, CEACAM7, SERPINA1, MRPS16, DPYD, PDP1, NKG7, CPM, DDAH1, AOC3,
GIT1, P2RX5, NDNF, CAB39, FBP1, CDH15, SELP, ADGRF5, PLAAT4, GZMH, SPANXC, BMP4, STK39, SPARCL1, CYP1B1, ZEB2, ABCA8, DPY19L1, CTNND1, SNAI2, TM4SF4, SYNM, PLAT, PIEZO2, ZIC1,
CHI3L2, GP1BB, LAMP3, MT1E, BCAS1, TNS3, TPP2, GALNT10, COL5A1, CD14, EIF4G1, GNAQ, ZNF22, BGN, ENPP4, NDUFAF3, DST, THBS4, HSD17B2, STC1, SRPX, LMO2, SPEN, SCYL3, CNN3,
NOTCH3, KRT19, DMBT1, TXNIP, TSPAN31, KAT6B, TWIST1, RABEP1, IL13RA2, LAMB1, CCN2, STAT3, RGS16, NCKAP1L, G0S2, QKI, ELAVL3, POU2AF1, TRIM36, LIMA1, CCR1, ANXA10, ALDH18A1, MGP, ARHGAP32,
HAPLN1, POSTN, CD38, GPR171, GPRC5A, CCNJL, FBLN5, VSIG4, NBPF10, ACTA2, CD8A, SMARCA4, CPD, ALDH1A3, ADH1B, PLA2G2A, CXCL9, HOXC10, WIF1, METRN, ITGAE, GALC, TSPAN13, BEX1, SLC39A8,
AXL, LAPTM5, MTUS1, RTN1, PLEK, EFEMP1, SFTPA2, IGFBP5, ITPRID2, PIP, TFPI, MT1H, HDGFL3, STK10, GIMAP5, LPAR1, CD40, PLPP1, RNF167, NAT1, ARL14, REEP1, ALDH3B1, MAP1B, MUC1,
PLS3, SGCE, RRAGD, CCNE2, THBD, PLVAP, CALCRL, ANOS1, SLC1A1, THBS2, CASP2, SERPING1, IKZF1, LUM, IDH2, GZMB, MSX1, LIPG, CLEC3B, FBLN2, CYP27B1, CHMP2A, CRISPLD2, SLC31A2, TIE1,
CCDC47, GFPT2, RDX, C1QB, GNA11, MXRA5, LIMCH1, TDO2, CXCL12, CCR5, TP53I11, ICAM1, LGALS4, STOM, TAF15, CLEC2B, PJA2, DNAJC6, TLR4, ARHGDIB, APOD, FABP4, SERPINA3, HOXC6, AGR2,
GPC1, SMC1A, PAPSS2, CLDN5, PLAAT3, LAMA4, NPY1R, CPT1A, ELAVL4, DKK1, ALG8, GLUL, MCTP1, FUT8, CDCA4, TNFRSF17, CCL5, SNAPC1, STX1A, CILP
